Gene set: WRN
Organism: Homo sapiens
Source: Harmonizome dataset CM4AI KOLF21J CRISPRi Gene Perturbation Atlas
Set type: gene perturbation
Association: gene-gene perturbation associations by differential expression of gene A following perturbation of gene B
Measurement: gene expression by RNA-seq
Werner syndrome, RecQ helicase-like. This gene encodes a member of the RecQ subfamily and the DEAH (Asp-Glu-Ala-His) subfamily of DNA and RNA helicases. DNA helicases are involved in many aspects of DNA metabolism, including transcription, replication, recombination, and repair. This protein contains a nuclear localization signal in the C-terminus and shows a predominant nucleolar localization. It possesses an intrinsic 3' to 5' DNA helicase activity, and is also a 3' to 5' exonuclease. Based on interactions between this protein and Ku70/80 heterodimer in DNA end processing, this protein may be involved in the repair of double strand DNA breaks. Defects in this gene are the cause of Werner syndrome, an autosomal recessive disorder characterized by premature aging. [provided by RefSeq, Jul 2008] (NCBI Entrez Gene Database, 7486)

Increased expression (244):
MAGEB1 DTL FGF21 ASB15 SLC6A1 NPAP1 VTN USP26 MOCS2 PGAM4 CAPNS2 HES4 CFAP70 ENPP3 CFHR4 TLE6 PCDHB14 NKX2-6 PCDHA7 PCDHA3 CAPN14 LOC390937 HHEX FPR3 ACR
HNF4A MCCC2 CNTNAP4 TNIP3 LYZL6 HAUS3 CATSPERH GUCY2F PTGER1 SLC28A2 S100A1 TMEM121 TRPC5OS BMP1 SLC23A1 TAL2 SHCBP1L NOD2 UMOD PDZD9 APLN ZNF37A CCL5 KCNJ5 CD300A
RSPO3 GABRA4 TNFSF10 GALR3 FAM90A12 CFAP20DC CALHM5 PLAAT2 VEGFD EPOP H2BC1 HAO2 YIPF7 MCHR2 CLDN14 FIMP1 JAML CABCOCO1 SPDYE9 SAXO5 TEX51 SPEGNB ADAMTSL4-AS2 TMDD1 CIMAP1D
NPIPA6 CTXND1 MCTS2 GSTT4 CFAP206 FMO2 SMLR1 PGLYRP1 CDKN2A EXOC3L1 TBX3 APOBEC1 NHLRC4 NHLRC1 ACP6 OLAH IL31RA HMCN2 OXLD1 MOV10L1 SOAT2 TMPRSS6 USP43 IARS2 TMEM40
MYEOV MYPN XKR3 SPATA22 GPR37L1 GATA1 NDP AKR1D1 MPP4 GH2 AMIGO1 NOX1 TIGD3 ZNF620 CALHM1 CREG2 TRIM50 C2CD4B MUCL1 NUPR1 CCL15 EDN3 KCNK7 SLITRK1 DNAJC22
EIF4ENIF1 RUFY4 CIDEC CLEC7A CCDC7 IL17REL GAL3ST2 HSD11B1 LRRC43 PDZRN4 PLA1A LRRK2 PRTN3 ARCN1 CCNI2 LY6G6D FAIM2 KLHDC1 SERPINB8 KCNA7 DKK1 FKBP1C DRC1 CTSS NT5C1B
COL6A5 ZNF334 IGF1 SIRPG DMRTA2 ABCB1 FGR DMRT2 SIGLEC11 DLX3 NT5C1A OR52N4 PPY TMEM88 RXRG SLC22A6 ADRA1B CCDC83 IL18R1 BIN2 MSLN KCNK10 ANXA1 PTPN7 CYP4A22
PADI6 SDSL TGM7 GRAPL LPA ALOX15 CHRM4 IRF2BPL MLC1 WFDC10A GALNT15 LOC105378220 TGM6 MNX1 ICAM2 ZFC3H1 C10orf90 IL23R PARS2 TMEM150A PLEKHA8 INSR TNFRSF13C PEX6 FLACC1
TMPPE SLC52A3 NUAK2 ZNF331 PIK3R5 ACOT11 KMT5B PCED1B CIMAP2 POU6F2 NFIL3 LMNB1 IRX2 SATL1 BICD2 PSD3 KLKB1 C12orf43 OR4D1 TMEM221 LMAN1 NDUFA1 PRSS12 BACE1 CBLC
POU6F1 FERMT2 ZNF346 KATNIP N4BP1 SAR1B ST8SIA6 PRAF2 RAPGEFL1 ANKRD50 MOK COG8 NAALAD2 NMU NLRP12 OOEP HSD17B11 KITLG RUMY1

Decreased expression (134):
ARLN ADH5 ZNF157 GNPTG FABP12 KCNIP2 NME8 SPSB4 PPIL1 KISS1R OVCH1 ATP6V0C ADRA1A MMP19 WRN IDNK GPR78 FARSB STAP1 CD200R1L ESRRG ZNF358 MCM3 MAGIX TPRG1L
TRIM38 SLC2A6 VPS26C LIPT2-AS1 CFAP52 VPS72 CAPN15 SLC33A2 CLDN1 GAPDHS AGT ZSWIM6 RPL15 PPM1G LCP1 STMND1 FBXO15 MAOB PPHLN1 SLC22A31 MRPS27 STRA6 TMEM61 PTPN22 HLA-DOB
KCNK2 TMEM204 DNAH12 MDGA1 ACSS1 SLC31A2 RASGRP3 SARNP TMIGD2 HMOX2 YRDC P2RX7 TSPAN10 MEGF10-DT DTWD1 ACVR1B PRDX6 JAKMIP1 BRSK2 CSRP2 WDR5B ATAD3C CD101 TCL1A NPAS2
RFX1 CHAC1 LRRC37A2 AS3MT SUMO2 SMIM10 SLC44A4 EIF5AL1 THG1L TMEM14C LITAF PEDS1 IARS1 MTHFD1 CPEB4 SRSF3 CSTB SLC13A3 SF3B5 ABCB6 ZNF101 GRK3 ERI1 POLR3B NUP88
TIMP1 MTA3 MRPS21 ENC1 SFRP5 TLNRD1 PET117 HLCS NAXD COPB2 BANF1 FABP7 VMP1 ANKS6 AFG3L2 WDR20 CLMN ADGRG3 CORIN MAP3K1 MRPL53 TRIL MAPKAPK5 ULBP3 FOXJ1
USP34 PMP22 ZNF320 PCDHB2 LRFN3 DUT H2AC13 TUSC3 POMP
